# RN486

Organism: Homo sapiens
Source: Enrichr library Proteomics Drug Atlas 2023
Set type: proteins whose abundance changes after treatment with a compound
Resource: https://www.nature.com/articles/s41587-022-01539-0

Up-regulated or higher (148):
APOB, HMGCR, ACVR1B, SERINC3, DHCR7, HSD17B7, LRP5, PCSK9, OPTN, SPPL3, PIP4P2, FAT1, FGFR4, SQSTM1, IDI1, AXL, SLC71A2, ERG28, SLC29A2, APOE, PTPRS, ABHD3, IFITM3, FDPS, SLC38A2,
NEU1, SDC4, GRN, PCDH1, GABARAPL1, AREG, JAK1, GJC1, RYK, FADS1, FDFT1, ERBB3, RHOB, TMEM185B, PSAP, LRP10, TMEM132A, TSPAN5, TMEM9, TRIM2, ABHD2, TNFRSF10D, OSMR, HGFAC, BMPR1A,
TAX1BP1, PI4K2A, LSS, NDFIP1, NBR1, CYP4F11, CYP51A1, CREB3L2, PRNP, TYRO3, MAP1LC3B2, F2RL1, ZDHHC20, CD63, APLP2, F5, HS6ST2, DHRS2, CDC50A, NEIL3, SERINC5, GATA6, ITM2C, ZDHHC2, RNF149,
HLA-E, TMEM59, SPPL2B, MFGE8, FRRS1, SC5D, HID1, LRP11, EPHB3, SPINT2, MFAP3, L1CAM, DDR1, PTPRU, IGSF8, B4GALT5, PTPRF, HMGCS1, HMOX1, CRIM1, HLA-A, ANTXR1, ADGRG1, RNF130, MSMO1,
MICA, ACAT2, PLD3, SQLE, NSDHL, PAQR7, MVK, TNFRSF21, NECTIN1, NCOA4, FBXL20, CLDND1, MTMR4, F2R, ITPRIPL2, NEO1, GGPS1, TGFBR1, SDCBP, SLC20A1, CALCOCO2, IL10RB, ADGRG6, SEC24D, IFNGR1,
LAPTM4A, TPRG1L, EPHB4, CCPG1, ACSS2, SAYSD1, SREBF2, LDLR, APP, GINM1, MVD, SGMS2, SCD, LIPA, TMEM248, LPIN1, CDKN1A, TNFRSF10B, NDFIP2, DHCR24, ITM2B, SLC17A5, TSKU

Down-regulated or lower (147):
- ADIRF (adipogenesis regulatory factor)
- AKTIP (AKT interacting protein)
- ALKBH1 (alkB homolog 1, histone H2A dioxygenase)
- ANLN (anillin, actin binding protein)
- ARHGAP11A (Rho GTPase activating protein 11A)
- ARHGAP19 (Rho GTPase activating protein 19)
- ASPM (assembly factor for spindle microtubules)
- ATP23 (ATP23 metallopeptidase and ATP synthase assembly factor homolog)
- AURKA (aurora kinase A)
- BCL2L12 (BCL2 like 12)
- BRCA1 (BRCA1 DNA repair associated)
- BRCA2 (BRCA2 DNA repair associated)
- BUB1 (BUB1 mitotic checkpoint serine/threonine kinase)
- BUB1B (BUB1 mitotic checkpoint serine/threonine kinase B)
- CAPN6 (calpain 6)
- CARD10 (caspase recruitment domain family member 10)
- CCDC34 (coiled-coil domain containing 34)
- CCDC59 (coiled-coil domain containing 59)
- CCNA2 (cyclin A2)
- CCNB1 (cyclin B1)
- CCNB2 (cyclin B2)
- CDC20 (cell division cycle 20)
- CDC6 (cell division cycle 6)
- CDC7 (cell division cycle 7)
- CDCA2 (cell division cycle associated 2)
- CDCA3 (cell division cycle associated 3)
- CDCA8 (cell division cycle associated 8)
- CENPF (centromere protein F)
- CENPK (centromere protein K)
- CENPP (centromere protein P)
- CEP295 (centrosomal protein 295)
- CHID1 (chitinase domain containing 1)
- CLSPN (claspin)
- CNTLN (centlein)
- CNTNAP3 (contactin associated protein family member 3)
- CTSC (cathepsin C)
- CUEDC2 (CUE domain containing 2)
- DCLRE1A (DNA cross-link repair 1A)
- DDX11 (DEAD/H-box helicase 11)
- DEPDC1B (DEP domain containing 1B)
- DLGAP5 (DLG associated protein 5)
- DMWD (DM1 locus, WD repeat containing)
- ECT2 (epithelial cell transforming 2)
- ENPP1 (ectonucleotide pyrophosphatase/phosphodiesterase 1)
- ERVMER34-1 (endogenous retrovirus group MER34 member 1, envelope)
- ESCO2 (establishment of sister chromatid cohesion N-acetyltransferase 2)
- ESPL1 (extra spindle pole bodies like 1, separase)
- EXO1 (exonuclease 1)
- FANCA (FA complementation group A)
- FBXO17 (F-box protein 17)
- FBXO45 (F-box protein 45)
- FUCA1 (alpha-L-fucosidase 1)
- FYTTD1 (forty-two-three domain containing 1)
- G2E3 (G2/M-phase specific E3 ubiquitin protein ligase)
- GGH (gamma-glutamyl hydrolase)
- GLA (galactosidase alpha)
- GMNN (geminin DNA replication inhibitor)
- GPT2 (glutamic--pyruvic transaminase 2)
- GPX1 (glutathione peroxidase 1)
- GPX4 (glutathione peroxidase 4)
- GREB1L (GREB1 like retinoic acid receptor coactivator)
- GTSE1 (G2 and S-phase expressed 1)
- H1-2 (H1.2 linker histone, cluster member)
- H1-5 (H1.5 linker histone, cluster member)
- HAUS4 (HAUS augmin like complex subunit 4)
- HELLS (helicase, lymphoid specific)
- HGH1 (HGH1 cochaperone)
- HJURP (Holliday junction recognition protein)
- HMGXB3 (HMG-box containing 3)
- HMMR (hyaluronan mediated motility receptor)
- IFFO2 (intermediate filament family orphan 2)
- IMPA2 (inositol monophosphatase 2)
- INCENP (inner centromere protein)
- ING4 (inhibitor of growth family member 4)
- KIAA0586 (KIAA0586)
- KIF18A (kinesin family member 18A)
- KIF20A (kinesin family member 20A)
- KIF22 (kinesin family member 22)
- KIF2C (kinesin family member 2C)
- KIFC3 (kinesin family member C3)
- KNL1 (kinetochore scaffold 1)
- KPNA2 (karyopherin subunit alpha 2)
- LRP4 (LDL receptor related protein 4)
- LRR1 (leucine rich repeat protein 1)
- LRRC45 (leucine rich repeat containing 45)
- MALSU1 (mitochondrial assembly of ribosomal large subunit 1)
- MCM10 (minichromosome maintenance 10 replication initiation factor)
- MED29 (mediator complex subunit 29)
- MGAT4B (alpha-1,3-mannosyl-glycoprotein 4-beta-N-acetylglucosaminyltransferase B)
- MIS18BP1 (MIS18 binding protein 1)
- MKI67 (marker of proliferation Ki-67)
- MOCS2 (molybdenum cofactor synthesis 2)
- MTFR2 (mitochondrial fission regulator 2)
- NACC2 (NACC family member 2)
- NUSAP1 (nucleolar and spindle associated protein 1)
- OBI1 (ORC ubiquitin ligase 1)
- PBK (PDZ binding kinase)
- PCLAF (PCNA clamp associated factor)
- PDSS1 (decaprenyl diphosphate synthase subunit 1)
- PIMREG (PICALM interacting mitotic regulator)
- PLEC (plectin)
- PLK1 (polo like kinase 1)
- PRC1 (protein regulator of cytokinesis 1)
- PSAT1 (phosphoserine aminotransferase 1)
- RAD54L (RAD54 like)
- RBBP8 (RB binding protein 8, endonuclease)
- RBL1 (RB transcriptional corepressor like 1)
- RBL2 (RB transcriptional corepressor like 2)
- RNF220 (ring finger protein 220)
- RRM2 (ribonucleotide reductase regulatory subunit M2)
- RUNX3 (RUNX family transcription factor 3)
- SACK1D (scaffolding CK1 anchoring protein D)
- SASS6 (SAS-6 centriolar assembly protein)
- SCARA3 (scavenger receptor class A member 3)
- SELENOH (selenoprotein H)
- SF1 (splicing factor 1)
- SGO1 (shugoshin 1)
- SIAE (sialic acid acetylesterase)
- SKP2 (S-phase kinase associated protein 2)
- SLC25A28 (solute carrier family 25 member 28)
- SMTN (smoothelin)
- SPDL1 (spindle apparatus coiled-coil protein 1)
- SUV39H1 (SUV39H1 histone lysine methyltransferase)
- SYDE1 (synapse defective Rho GTPase activating protein 1)
- SYTL3 (synaptotagmin like 3)
- TACC3 (transforming acidic coiled-coil containing protein 3)
- TBC1D22B (TBC1 domain family member 22B)
- TCF12 (transcription factor 12)
- TEN1 (TEN1 subunit of CST complex)
- TMEM242 (transmembrane protein 242)
- TMEM97 (transmembrane protein 97)
- TOP2A (DNA topoisomerase II alpha)
- TPX2 (TPX2 microtubule nucleation factor)
- TRAIP (TRAF interacting protein)
- TROAP (trophinin associated protein)
- TSEN15 (tRNA splicing endonuclease subunit 15)
- TUBD1 (tubulin delta 1)
- UBE2E2 (ubiquitin conjugating enzyme E2 E2)
- UBE2S (ubiquitin conjugating enzyme E2 S)
- UCK1 (uridine-cytidine kinase 1)
- USP18 (ubiquitin specific peptidase 18)
- USP37 (ubiquitin specific peptidase 37)
- VSNL1 (visinin like 1)
- WDR20 (WD repeat domain 20)
- WDR76 (WD repeat domain 76)
- ZC3H3 (zinc finger CCCH-type containing 3)
- ZUP1 (zinc finger containing ubiquitin peptidase 1)
